Gene list: AA-54-WG39_10uM
Species: Homo sapiens
Database: Harmonizome dataset NIBR DRUG-seq U2OS MoA Box Gene Expression Profiles
Description: Dose=10uM, 4-Aminobenzamide (Novartis, 76079)
Link: https://pubchem.ncbi.nlm.nih.gov/compound/76079
Set type: drug perturbation
Association: gene-drug perturbation associations by differential expression of gene following drug perturbation
Measurement: gene expression by RNA-seq

Increased expression (9):
- TRMT112 (tRNA methyltransferase activator subunit 11-2)
- GNG5 (G protein subunit gamma 5)
- MYL2 (myosin light chain 2)
- COX4I1 (cytochrome c oxidase subunit 4I1)
- EIF3F (eukaryotic translation initiation factor 3 subunit F)
- PURG (purine rich element binding protein G)
- ARHGAP4 (Rho GTPase activating protein 4)
- RPS18 (ribosomal protein S18)
- RPS15 (ribosomal protein S15)

Decreased expression (30):
- MRPS6 (mitochondrial ribosomal protein S6)
- XPC (XPC complex subunit, DNA damage recognition and repair factor)
- MAX (MYC associated transcriptional regulator X)
- DERL2 (derlin 2)
- B2M (beta-2-microglobulin)
- DPCD (deleted in primary ciliary dyskinesia homolog (mouse))
- MIMS1 (mitochondrial inner membrane structural 1)
- LARP1 (La ribonucleoprotein 1, translational regulator)
- ACAP1 (ArfGAP with coiled-coil, ankyrin repeat and PH domains 1)
- CCNL2 (cyclin L2)
- VMA12 (vacuolar ATPase assembly factor VMA12)
- SMCO4 (single-pass membrane protein with coiled-coil domains 4)
- FAM120B (family with sequence similarity 120 member B)
- ZNF32 (zinc finger protein 32)
- MIURF (mitochondrial elongation factor 1 upstream open reading frame)
- CXorf38 (chromosome X open reading frame 38)
- BCL10 (BCL10 immune signaling adaptor)
- TCEAL4 (transcription elongation factor A like 4)
- CDC42SE1 (CDC42 small effector 1)
- PRKRA (protein activator of interferon induced protein kinase EIF2AK2)
- TRADD (TNFRSF1A associated via death domain)
- PTPMT1 (protein tyrosine phosphatase mitochondrial 1)
- TBC1D5 (TBC1 domain family member 5)
- ACTR2 (actin related protein 2)
- ANKHD1-EIF4EBP3 (ANKHD1-EIF4EBP3 readthrough)
- ZC3HAV1 (zinc finger CCCH-type containing, antiviral 1)
- ATRX (ATRX chromatin remodeler)
- ARL3 (ARF like GTPase 3)
- PTPRJ (protein tyrosine phosphatase receptor type J)
- ATP6V0E1 (ATPase H+ transporting V0 subunit e1)
